LEF1 KD HUMAN GSE42637 CREEDSID GENE 1775 DOWN
Homo sapiens, ChEA3 benchmark signatures

Content: genes that go down after a single transcription factor is knocked out, knocked down or overexpressed (GEO study)

Genes (228):
ACOT7, AKT1, ALDH5A1, ALKBH2, ALYREF, ANKRD36, ANKRD36BP2, ARHGDIA, ASF1B, ASNS, ASS1, ATF4, ATF5, ATL2, ATP1A3, ATXN2L, B4GALT6, BCR, BEST3, BHLHE40, BICD2, BIRC5, BMP3, CBFB, CBX5,
CCDC167, CCNA1, CCNA2, CCNF, CDC20, CDC25B, CDC27, CDC45, CDC6, CDCA5, CDKN3, CEBPB, CENPA, CENPH, CENPT, CENPW, CFAP20, CHAC1, CHAF1A, CHEK2, CHKA, CKAP2L, CKS1B, CPNE2, CTDSPL,
CTDSPL2, CTPS1, CXCR4, CYP26A1, DDB2, DDX39A, DHX9, DLEU1, DLGAP5, DNAJB4, DNTT, DONSON, DUT, E2F2, ENO2, ENOPH1, EPRS1, ESPL1, ETS2, EXOSC8, EXOSC9, FAM167A, FBP1, FBXO43, FEN1,
FHOD3, FOXM1, GARS1, GINS1, GNPDA2, GSDME, GTSE1, H2AZ2, H4C3, HAUS1, HAUS4, HAUS7, HES6, HJURP, HMGB1, HNRNPF, HRAS, HRK, HSPB1, IGKV1OR2-108, IGLL1, IL7R, ITGB3BP, KIAA0040, KIF2C,
KLRC3, LAPTM5, LEF1, LGALS3BP, LIG1, LRP4, LSM2, MAN1A1, MANF, MCM3, MCM4, MCM7, MDC1, MDM4, MEF2C, MGLL, MKI67, MME, MRPL11, MRPL2, MRPL34, MRPL58, MRPS28, MYBL2, NABP2,
NCAPG2, NCAPH, NEK2, NIF3L1, NR2C2AP, NUDT1, NUP85, NUSAP1, OR7E14P, PAFAH1B3, PARP2, PBK, PDZRN4, PHGDH, PITPNM2, PKD1P1, PLAC8, PLK1, POP7, PPM1G, PRIM1, PRKAR2B, PRSS2, PSAT1, PSMD3,
PTGES3, PTMAP5, PTPN3, PTTG1, RAD23A, RAG2, RANGAP1, RBFOX2, RCC1, RFC3, RFC4, RPA3, RPL39L, RRM1, RRM2, RUMY4, SAC3D1, SEPHS1, SEPTIN9, SGO2, SH2B2, SHMT2, SINHCAF, SIVA1, SKA1,
SLC1A4, SLC1A5, SLC3A2, SLC43A3, SLC71A3P, SLC7A5, SNRNP40, SNTB1, SOX2, SOX8, SPAG4, SPDL1, SRM, SSRP1, STEAP1B, STIP1, SUV39H1, TACC3, TBPL1, TCL1A, TFDP1, TFRC, THOC3, TIAM1, TIMM10,
TIPIN, TMPO, TPX2, TRBC1, TRIP13, TROAP, TUBA1B, TUBA1C, TUBB, TUBB3, TUBB4B, TXNDC5, UBE2C, UBE2S, UBE2T, UCK2, UQCRC1, USP1, UTP20, VEGFB, VPS26C, WASF1, WASF2, ZAP70, ZFAND2A,
ZNF275, ZNF385B, ZWILCH
